Organism: Homo sapiens
Source: Harmonizome dataset CMAP Signatures of Differentially Expressed Genes for Small Molecules
Set type: small molecule perturbation
Association: gene-small molecule associations by differential expression of gene following small molecule perturbation
Measurement: gene expression by microarray

Increased expression (98):
- ABCA2 (ATP binding cassette subfamily A member 2)
- ACACB (acetyl-CoA carboxylase beta)
- ACTN2 (actinin alpha 2)
- ADAM12 (ADAM metallopeptidase domain 12)
- ADAMTS7 (ADAM metallopeptidase with thrombospondin type 1 motif 7)
- ADM2 (adrenomedullin 2)
- AIF1 (allograft inflammatory factor 1)
- ALDH3B1 (aldehyde dehydrogenase 3 family member B1)
- ANKMY1 (ankyrin repeat and MYND domain containing 1)
- ANTXR1 (ANTXR cell adhesion molecule 1)
- ATG10 (autophagy related 10)
- BET1L (Bet1 golgi vesicular membrane trafficking protein like)
- C22orf46P (chromosome 22 open reading frame 46, pseudogene)
- CACNA2D2 (calcium voltage-gated channel auxiliary subunit alpha2delta 2)
- CACNB1 (calcium voltage-gated channel auxiliary subunit beta 1)
- CACNG4 (calcium voltage-gated channel auxiliary subunit gamma 4)
- CBS (cystathionine beta-synthase)
- CERS4 (ceramide synthase 4)
- CITED1 (Cbp/p300 interacting transactivator with ED-rich tail 1)
- COL1A2 (collagen type I alpha 2 chain)
- COL7A1 (collagen type VII alpha 1 chain)
- CPEB3 (cytoplasmic polyadenylation element binding protein 3)
- CROCCP3 (CROCC pseudogene 3)
- CRY2 (cryptochrome circadian regulator 2)
- CT62 (cancer/testis associated 62)
- CYP2A7 (cytochrome P450 family 2 subfamily A member 7)
- CYP2C9 (cytochrome P450 family 2 subfamily C member 9)
- DMP1 (dentin matrix acidic phosphoprotein 1)
- DMRT1 (doublesex and mab-3 related transcription factor 1)
- DNAAF1 (dynein axonemal assembly factor 1)
- DOK1 (docking protein 1)
- DSCAM (DS cell adhesion molecule)
- DTNA (dystrobrevin alpha)
- DUSP26 (dual specificity phosphatase 26)
- EGR2 (early growth response 2)
- ELL (elongation factor for RNA polymerase II)
- ENOX2 (ecto-NOX disulfide-thiol exchanger 2)
- ESRRG (estrogen related receptor gamma)
- ETV1 (ETS variant transcription factor 1)
- FAS (Fas cell surface death receptor)
- FGF1 (fibroblast growth factor 1)
- FOXD2 (forkhead box D2)
- GAL3ST4 (galactose-3-O-sulfotransferase 4)
- GFOD3P (Gfo/Idh/MocA-like oxidoreductase domain containing 3, pseudogene)
- GLE1 (GLE1 RNA export mediator)
- GLI2 (GLI family zinc finger 2)
- GPLD1 (glycosylphosphatidylinositol specific phospholipase D1)
- GYG2 (glycogenin 2)
- H2AX (H2A.X variant histone)
- H4C6 (H4 clustered histone 6)
- HOXB7 (homeobox B7)
- HOXD11 (homeobox D11)
- HUWE1 (HECT, UBA and WWE domain containing E3 ubiquitin protein ligase 1)
- ITIH5 (inter-alpha-trypsin inhibitor heavy chain 5)
- JAG1 (jagged canonical Notch ligand 1)
- KCNH2 (potassium voltage-gated channel subfamily H member 2)
- KCNJ14 (potassium inwardly rectifying channel subfamily J member 14)
- KLF6 (KLF transcription factor 6)
- LDB2 (LIM domain binding 2)
- LINC00312 (long independently transcribed non-coding RNA 312)
- LINC03124 (long independently transcribed non-coding RNA 3124)
- LOX (lysyl oxidase)
- LRRFIP1 (LRR binding FLII interacting protein 1)
- LTK (leukocyte receptor tyrosine kinase)
- MAP2K7 (mitogen-activated protein kinase kinase 7)
- MED16 (mediator complex subunit 16)
- MMP14 (matrix metallopeptidase 14)
- N4BP2L2-IT2 (N4BPL2 intronic transcript 2)
- NECTIN1 (nectin cell adhesion molecule 1)
- NPC1 (NPC intracellular cholesterol transporter 1)
- OLFM1 (olfactomedin 1)
- OR10H1 (olfactory receptor family 10 subfamily H member 1)
- PALM (paralemmin)
- PGAM2 (phosphoglycerate mutase 2)
- PGAP3 (post-GPI attachment to proteins phospholipase 3)
- PLAG1 (PLAG1 zinc finger)
- PTGER3 (prostaglandin E receptor 3)
- PTPRN2 (protein tyrosine phosphatase receptor type N2)
- RBM26 (RNA binding motif protein 26)
- REEP2 (receptor accessory protein 2)
- RELB (RELB proto-oncogene, NF-kB subunit)
- RGCC (regulator of cell cycle)
- RUNX1 (RUNX family transcription factor 1)
- SCNN1B (sodium channel epithelial 1 subunit beta)
- SEMA7A (semaphorin 7A (JohnMiltonHagen blood group))
- SFI1 (SFI1 centrin binding protein)
- SMPD2 (sphingomyelin phosphodiesterase 2)
- SPACA9 (sperm acrosome associated 9)
- SPHK2 (sphingosine kinase 2)
- SPN (sialophorin)
- SPOCK2 (SPARC (osteonectin), cwcv and kazal like domains proteoglycan 2)
- STC1 (stanniocalcin 1)
- TNFAIP2 (TNF alpha induced protein 2)
- TNFAIP3 (TNF alpha induced protein 3)
- TRIM3 (tripartite motif containing 3)
- TTC21B (tetratricopeptide repeat domain 21B)
- TTLL3 (tubulin tyrosine ligase like 3)
- UNKL (unk like zinc finger)

Decreased expression (98):
ADAM23, ALG12, ALPK1, ALS2CL, ANKH, AOC2, B9D2, C1S, CCDC85C, CD82, CFAP45, CHRNA6, CIDEC, CNGB3, CNTLN, CYP7B1, DENND2D, DEPDC5, DNAAF11, ECM2, FBXW4P1, FGF23, FKRP, FRMD1, GJA9,
GUCY1B2, H2AJ, H4C3, HERC3, HHLA1, HLA-DMA, HOXA4, HOXC5, HROB, HYAL3, IFI6, INCENP, INPP5J, KLHL29, KMT5A, LEFTY1, LHPP, LMTK1, LOC729164, MED9, MINDY3, MLC1, MNX1, MOCS1, MTA2,
MVD, NACA2, NAG18, NCALD, NUS1P3, OR7E156P, PACC1, PADI2, PDE12, PDPR, PFKFB4, PLA1A, PPP1R14D, PRB3, PRELID3A, PUS7L, RBMS3, RNF126P1, RPA4, RPL10L, RSPH14, RUSC2, SAYSD1, SCGB2A2, SCML2,
SELL, SETD1A, SLC22A14, SLC34A2, SLITRK5, SMO, SPINK5, STEAP4, TAF4B, TGFBI, THRB, TIAM2, TNFRSF8, TUBA4B, VN1R1, WDR25, WDR91, WNT16, ZBTB33, ZNF155, ZNF41, ZNF480, ZNF528

Gene list: valproic acid-4433
